sodium phenylbutyrate-341
Homo sapiens, Enrichr library Old CMAP

Set type: genes differentially expressed after treatment with a drug or compound
Resource: http://www.broadinstitute.org/cmap/

Up-regulated or higher (100):
- ACAN (aggrecan)
- ADAP1 (ArfGAP with dual PH domains 1)
- ADGRL1 (adhesion G protein-coupled receptor L1)
- ANKRD12 (ankyrin repeat domain 12)
- ANKRD40 (ankyrin repeat domain 40)
- ARHGEF10L (Rho guanine nucleotide exchange factor 10 like)
- ARPC4 (actin related protein 2/3 complex subunit 4)
- ATP2A3 (ATPase sarcoplasmic/endoplasmic reticulum Ca2+ transporting 3)
- AZGP1 (alpha-2-glycoprotein 1, zinc-binding)
- BAIAP2 (BAR/IMD domain containing adaptor protein 2)
- C1orf105 (chromosome 1 open reading frame 105)
- C1orf159 (chromosome 1 open reading frame 159)
- C2CD2L (C2CD2 like)
- CASP1 (caspase 1)
- CCDC7 (coiled-coil domain containing 7)
- CD5 (CD5 molecule)
- CDC42BPA (CDC42 binding protein kinase alpha)
- CIDEB (cell death inducing DFFA like effector b)
- CITED2 (Cbp/p300 interacting transactivator with ED-rich tail 2)
- CNP (2',3'-cyclic nucleotide 3' phosphodiesterase)
- CNTFR (ciliary neurotrophic factor receptor)
- CPNE7 (copine 7)
- CUL4B (cullin 4B)
- ECE1 (endothelin converting enzyme 1)
- EHD2 (EH domain containing 2)
- ERCC4 (ERCC excision repair 4, endonuclease catalytic subunit)
- ERN2 (endoplasmic reticulum to nucleus signaling 2)
- FAM89B (family with sequence similarity 89 member B)
- FMO6P (flavin containing dimethylaniline monoxygenase 6, pseudogene)
- GAGE3
- GRK2 (G protein-coupled receptor kinase 2)
- GULP1 (GULP PTB domain containing engulfment adaptor 1)
- GYPC (glycophorin C (Gerbich blood group))
- H2BC5 (H2B clustered histone 5)
- H3C12 (H3 clustered histone 12)
- HTR1B (5-hydroxytryptamine receptor 1B)
- HUS1 (HUS1 checkpoint clamp component)
- IKBKE (inhibitor of nuclear factor kappa B kinase subunit epsilon)
- ILRUN (inflammation and lipid regulator with UBA-like and NBR1-like domains)
- IPO5 (importin 5)
- JOSD1 (Josephin domain containing 1)
- JUND (JunD proto-oncogene, AP-1 transcription factor subunit)
- LAIR2 (leukocyte associated immunoglobulin like receptor 2)
- LMBR1L (limb development membrane protein 1 like)
- LOC100288387
- LOC728683
- LUZP4 (leucine zipper protein 4)
- MBD3 (methyl-CpG binding domain protein 3)
- MED14 (mediator complex subunit 14)
- MFAP2 (microfibril associated protein 2)
- MNT (MAX network transcriptional repressor)
- MPPE1 (metallophosphoesterase 1)
- MYL4 (myosin light chain 4)
- MZF1 (myeloid zinc finger 1)
- NACA (nascent polypeptide associated complex subunit alpha)
- NAP1L1 (nucleosome assembly protein 1 like 1)
- NBAS (NBAS subunit of NRZ tethering complex)
- NF1 (neurofibromin 1)
- NPPA (natriuretic peptide A)
- NR4A1 (nuclear receptor subfamily 4 group A member 1)
- NUDT4 (nudix hydrolase 4)
- OPRL1 (opioid related nociceptin receptor 1)
- OR7E156P (olfactory receptor family 7 subfamily E member 156 pseudogene)
- PARVA (parvin alpha)
- POLD4 (DNA polymerase delta 4, accessory subunit)
- RAB29 (RAB29, member RAS oncogene family)
- RARB (retinoic acid receptor beta)
- RGSL1 (regulator of G protein signaling like 1)
- RMI1 (RecQ mediated genome instability 1)
- RPS2 (ribosomal protein S2)
- RRBP1 (ribosome binding protein 1)
- RRP12 (ribosomal RNA processing 12 homolog)
- RSPH6A (radial spoke head 6 homolog A)
- RUSF1 (RUS family member 1)
- SEC23B (SEC23 homolog B, COPII component)
- SH3BP2 (SH3 domain binding protein 2)
- SH3GL3 (SH3 domain containing GRB2 like 3, endophilin A3)
- SLA (Src like adaptor)
- SLC17A4 (solute carrier family 17 member 4)
- SLC25A28 (solute carrier family 25 member 28)
- SLC45A2 (solute carrier family 45 member 2)
- SLC67A1-AS (SLC67A1 antisense RNA)
- SLC7A7 (solute carrier family 7 member 7)
- SOBP (sine oculis binding protein homolog)
- SOD2 (superoxide dismutase 2)
- SPTLC2 (serine palmitoyltransferase long chain base subunit 2)
- SULF1 (sulfatase 1)
- TFAP4 (transcription factor AP-4)
- THADA (THADA armadillo repeat containing)
- THBS3 (thrombospondin 3)
- TOB2 (transducer of ERBB2, 2)
- TOLLIP (toll interacting protein)
- TP63 (tumor protein p63)
- TRBC1 (T cell receptor beta constant 1)
- UBE4B (ubiquitination factor E4B)
- UBOX5 (U-box domain containing 5)
- WASL (WASP like actin nucleation promoting factor)
- WWTR1 (WW domain containing transcription regulator 1)
- ZNF821 (zinc finger protein 821)
- ZSWIM8 (zinc finger SWIM-type containing 8)

Down-regulated or lower (100):
TMEM135, MED31, SMA4, ATP1B2, STAC, PGGT1B, MACO1, RXRG, POGLUT1, RAB3IL1, NXPH3, SOX21, CPTP, SLC30A1, SAMHD1, SCN5A, CRABP1, H3C11, IRF9, MRC2, CD2, N4BP2L2-IT2, MFSD12, MGC2889, RPS4Y1,
KIR2DL3, PPP1R13B, ARSF, CBX7, ARR3, UCP1, FUZ, KLF7, TSPAN32, CCR4, DYRK3, CHRNB2, NEDD8, HS3ST3B1, LINC03124, REM1, TMPRSS3, TRIM66, ENG, CXADR, GRIP2, DGAT1, ACSF2, PLEKHA1, DCPS,
LOC100293532, CFAP74, HSPB7, GLDC, EDIL3, GALNT8, UNC93B1, EN2, FIP1L1, ELP6, RRAS, GSDMD, C19orf73, DNASE1L2, LOC728498, PDE12, NR0B2, TCIRG1, GUCA2A, CAV3, FOXN3-AS2, WDR13, ADGRE1, TEX13B, ACKR2,
ATF7IP2, PCOTH, FOLR2, LMTK1, C1QTNF1, ZNF134, AOC2, SLC13A4, SMPD2, ALPK1, IGKV1D-13, TBXT, MEGF6, NEUROD6, BTNL2, PFAS, RPL23AP32, MON1B, MUL1, CRYGB, F2, MEPE, MTERF4, CDH17, TMEM127
